# CPC004 HA1E 6H-dexamethasone acetate-10.0

Organism: Homo sapiens
Source: Enrichr library LINCS L1000 Chem Pert
Set type: genes differentially expressed after treatment with a drug or compound
Resource: https://clue.io/

Up-regulated or higher (52):
- ABCE1 (ATP binding cassette subfamily E member 1)
- ABL1 (ABL proto-oncogene 1, non-receptor tyrosine kinase)
- ADCYAP1 (adenylate cyclase activating polypeptide 1)
- ADRA1A (adrenoceptor alpha 1A)
- ALG12 (ALG12 alpha-1,6-mannosyltransferase)
- APOA1 (apolipoprotein A1)
- APOE (apolipoprotein E)
- ARF4 (ARF GTPase 4)
- ARFIP1 (ARF interacting protein 1)
- ARHGAP33 (Rho GTPase activating protein 33)
- ARID5B (AT-rich interaction domain 5B)
- AURKA (aurora kinase A)
- BTBD2 (BTB domain containing 2)
- C11orf71 (chromosome 11 open reading frame 71)
- CCNH (cyclin H)
- CDC14B (cell division cycle 14B)
- CLASP2 (cytoplasmic linker associated protein 2)
- CLCNKB (chloride voltage-gated channel Kb)
- CLEC7A (C-type lectin domain containing 7A)
- CWH43 (cell wall biogenesis 43 C-terminal homolog)
- DTL (denticleless E3 ubiquitin protein ligase adapter)
- ECD (ecdysoneless cell cycle regulator)
- EIF5A (eukaryotic translation initiation factor 5A)
- ELP4 (elongator acetyltransferase complex subunit 4)
- ENPP1 (ectonucleotide pyrophosphatase/phosphodiesterase 1)
- ESR1 (estrogen receptor 1)
- FKBP1A (FKBP prolyl isomerase 1A)
- FRS2 (fibroblast growth factor receptor substrate 2)
- GPR22 (G protein-coupled receptor 22)
- HAB1
- HEMK1 (HemK methyltransferase 1, mitochondrial release factors N(5)-glutamine)
- HERPUD1 (homocysteine inducible ER protein with ubiquitin like domain 1)
- HLA-DRA (major histocompatibility complex, class II, DR alpha)
- IL16 (interleukin 16)
- MACF1 (microtubule actin crosslinking factor 1)
- MAP2K2 (mitogen-activated protein kinase kinase 2)
- MBNL1 (muscleblind like splicing regulator 1)
- MEIS3P1 (Meis homeobox 3 pseudogene 1)
- MTMR7 (myotubularin related protein 7)
- NBR1 (NBR1 autophagy cargo receptor)
- NCR3 (natural cytotoxicity triggering receptor 3)
- NFATC3 (nuclear factor of activated T cells 3)
- NR2F6 (nuclear receptor subfamily 2 group F member 6)
- PNLIPRP2 (pancreatic lipase related protein 2 (gene/pseudogene))
- PSG3 (pregnancy specific beta-1-glycoprotein 3)
- PTMA (prothymosin alpha)
- RAD50 (RAD50 double strand break repair protein)
- SLC5A6 (solute carrier family 5 member 6)
- SMARCD2 (SWI/SNF related BAF chromatin remodeling complex subunit D2)
- TAF1A (TATA-box binding protein associated factor, RNA polymerase I subunit A)
- TBC1D1 (TBC1 domain family member 1)
- TRIM13 (tripartite motif containing 13)

Down-regulated or lower (26):
NPR2 ARID1A ABCB6 BTG3 ALDH3A2 DNAH17 ATF7IP EN2 CALU EIF4A1 NTRK2 ARHGAP1 ENSA HHEX RALGDS ITFG1 DOCK6 BIN1 CCHCR1 ATP5F1D DPYD GDI2 NOTCH1 CTTN DVL3
IPO7
